# Cefotiam

Organism: Homo sapiens
Source: Enrichr library LINCS L1000 Chem Pert Consensus Sigs
Set type: genes differentially expressed after treatment with a drug or compound
Resource: https://maayanlab.cloud/sigcom-lincs/#/Download

Up-regulated or higher (248):
GABBR1 MAMLD1 CDC20 IL32 FJX1 PIN1 KRT7 SMCO4 RFC3 PTGIS IGFBP4 FZD2 PLS3 PTPRN2 GATM LIMA1 ACKR1 OLFML1 CPB1 NT5DC2 CCR7 SMAP1 EIF1AX EIF4G1 IGF1
GBP1 PSMB8 TAGLN CCL23 MRPS16 JPT1 RBP1 CD84 TSPAN5 TP53 TRIM9 CXCL13 AOC1 SPATS2L SNX10 PLXNA2 WT1 RXRA LOXL1 AASDHPPT S100A2 CDK5R1 NPL RGS13 RASA4
STMN2 APCS SPINK2 NEFH SGPP1 RRM2 CADPS2 SPON1 RCN1 TMEM176A TNFSF10 VCAN APLP2 BIRC5 LRRC59 PPFIBP2 RAB11FIP1 NCKAP1L HOPX PELI1 NUP85 RAC2 HTATIP2 PLA1A SLC7A7
MAPK13 C7 CST3 GATA3 SNAP25 RFTN1 TUBB EDNRB CALB1 SLC12A5 FBXO11 KCNJ16 AKT3 CD302 ME2 HAL FABP5 CDC42EP4 SLC34A2 MXRA5 HOXB7 AKAP7 HOXC6 FLRT3 SUV39H1
MCOLN1 SFTPA2 ECHDC2 NFIB SIDT2 KPNA2 TMEM176B MRPS2 MEOX2 NES ADAM19 CLU GOLM1 ITGAE MGLL IFIT1 CXCL14 ZCCHC24 CYP1B1 JADE2 PRKCD RAB7A PEA15 SLC35F2 LEF1
ADGRL2 SMPDL3A SELENOP AGR2 GLS HOXB6 RPL36 UBE2E1 TOP2A COTL1 PLTP SLC43A3 ATP8B4 TACSTD2 SEC16A MEIS1 G0S2 CIAO1 PAEP RHOBTB3 SMC1A SLFN12 TRIM14 PCLAF PVALB
HNRNPAB CAVIN3 SPR PUDP PDZK1 KCTD12 OLIG2 RPL10 RAD23B SIRPG ALDOB STK10 SELL ZFPM2 TDO2 PRC1 BASP1 POSTN IFI16 ARHGDIB EIF3M MRPS7 P2RX4 F3 ATP2B2
GABRA1 MICAL2 SLC3A1 MS4A4A GAS1 MAN2B1 DCPH1 ALDH1A1 CILP ADGRF5 PEG10 CCL19 CHGB BAD FMO1 HNMT LCP1 MECOM SCEL PDLIM2 OLFM1 GALNT7 CELF2 TGM2 CLTA
TXNDC9 CD86 APOD GC CCL18 NR2F2 IGSF3 KLC2 LIPG SYNGR2 HPGD GNA11 LXN CTSC CDC42EP3 DBF4 SERPINB2 INPP5F EPB41L3 NOX4 FAM3C AP2M1 CPVL RNASE1 AOX1
IFI27 ADH1B CAMKK2 DHRS11 SFTPB NACC2 ADCY3 FADD CRP LBP SRSF1 FNBP1 MAP3K9 CLEC2D PHLDA2 RPIA NOD2 AQP9 BCHE KRT19 RPS26 FEZ1 PBK

Down-regulated or lower (249):
MAGEA6, MUC4, HMOX1, COL9A2, RGS2, RCAN1, CXCL3, DHRS3, PPP3CA, NVL, PIK3R1, SCD, GTF2IRD1, PRUNE2, PLCB1, PLPP3, SLC12A2, FHL1, NPIPA1, HNRNPL, LARP6, PITX1, CSRP2, BMP6, TSC22D3,
MANF, SQLE, MFAP3L, SLC38A2, MAGEA3, JUP, DDIT4, TOX3, TNFAIP6, LRP4, SAT1, SH3BGR, INSIG1, CALR, KLHL24, KLHL21, MUC5B, ADD3, INPP4B, DSP, PRR7, TRIM16, TPPP3, PPIB, FAM13A,
SUPV3L1, BMI1, MMP3, FAM117A, KLF5, WNT5A, DLK1, TMEM184B, PDIA4, SPOCK1, TBX3, ADRB2, CEMIP, PENK, HNRNPDL, LCN2, SLC7A11, CEBPB, CHIC2, HERPUD1, AUTS2, TNFRSF12A, TGFA, DAPK1, SORBS2,
FNDC3B, IFI6, KLHL2, HSPA2, FOXF2, RPA3, SRGN, LAGE3, ACAN, MLF1, ITM2C, CEACAM5, GCLM, MSX1, GPNMB, ABCC1, GMDS, TGFBI, NKG7, SERPINB5, CASP2, ATF7IP2, TPM2, ALOX5, CALML3,
MMD, AKR1B1, CHMP4A, APLP1, UAP1, ZIC1, CD74, CASP10, TBC1D15, PRTN3, GREM1, FGF2, TECR, RNASET2, LHFPL2, GPX2, DGLUCY, FSCN1, ATP2B4, LTBP3, PDLIM3, SLPI, LANCL1, PNRC1, STEAP1,
PPP1R3C, HK2, PTP4A3, RIPK4, KLF2, GALNT10, GRB10, SCUBE2, ADH5, IARS2, PTGES, PCK2, MUC5AC, DUOX2, CFD, FCGBP, SOX9, SYNM, CYBB, NUTF2, PIP4K2A, CSGALNACT1, NR1D2, ST18, ALDH3A1,
DBN1, P2RY14, S100P, C2CD2, FRZB, DNAJB9, RAB40B, PDE4D, CCL20, MXRA7, NKX3-1, PHGDH, COXFA4L2, PRKCB, CRLF1, CSTB, KRT13, TMEM59, NQO1, SCYL3, STC2, MT1X, STN1, CXCL5, XBP1,
TIMP3, TNFAIP3, CPE, CLEC5A, ASPH, SPATS2, CRELD2, GNAI1, COL8A2, PRKCQ, TCEA1, PITPNC1, AKR1C2, KRT15, DDIT3, ISYNA1, MAGEB2, SERINC5, CLIC4, RAP2A, FZD10, DENND5A, ENPP1, AQP3, AFF1,
AKR1C1, PAPSS1, LRBA, CHI3L1, AXL, BHLHE41, CD9, DNAJC1, KYNU, LPAR6, RETREG1, S100A8, KRT14, WDTC1, NELL2, DNAJB1, LOXL2, TCF7, DIPK1A, TMEM47, AKR1C3, PUF60, FADS2, FBXO2, EMP3,
NPTX2, PRR4, FAM171A1, POU2AF1, LGR5, EMP2, DNAJB4, EYA2, CRIP1, COMMD3, NMB, PLEKHB1, DAD1, DNAJB6, CYBA, HSPG2, PIK3IP1, SH3BP4, GSDMB, AGAP1, SH3BGRL, NEBL, NUPR1, TIPARP
